Gene list: Dualism Fgf Converging Rna-Seq Fgf2 GSE122368 1
Species: Homo sapiens
Database: Enrichr library RNAseq Automatic GEO Signatures Human
Study: GSE122368
Set type: genes differentially expressed between conditions of a GEO RNA-seq study

Up-regulated or higher (250):
ABTB3, ACVRL1, ADGRG1, ADIRF, ADPRHL1, AL034550.1, AMDHD2, ANGPTL4, ANKH, ANPEP, ANTXR2, APBA1, ARHGAP22, ARRB1, ATAD2, B3GNT5, BCAR3, BCL2L1, BMAL2, C2CD2, C3orf18, CACYBP, CAMK2N1, CAPN2, CARHSP1,
CAVIN2, CCND1, CD68, CDCP1, CDKN2D, CDYL2, CEP170, CHST2, CITED4, CNIH3, COL10A1, COMMD7, CORO2B, CPED1, CPNE7, CPXM2, CRYL1, DCBLD2, DDX11L9, DHFRP1, DHRS13, DNMBP, DOCK4, DUSP5, DUSP6,
E2F1, EHD3, ELK3, ELOVL6, EML6, EPHB1, ERRFI1, ESM1, ETV1, ETV4, ETV5, FAM180A, FBXO33, FGF5, FJX1, FMNL2, FOSL1, FOXF1, FRMD4A, FYCO1, FZD1, FZD8, GALNT12, GALNT6, GEM,
GLUL, GNG11, GNG2, GPR68, GPRIN1, GRAMD1B, GRP, GSTO1, HAS2, HBEGF, HGF, HIPK2, HMGA1, HMGA2, HPCAL1, HS3ST3A1, HSD3B7, IFFO1, IL17RD, IL17RE, IL4R, INA, ITGA10, ITGA2, ITGB3,
ITPR3, KCNMA1, KCNQ5, KCTD12, KIAA1217, KLHL21, LCE1E, LCE1F, LCE2A, LIMD1, LPXN, LRP8, LRRN4CL, LTBP1, MAN1A1, MAP4K4, MAPKAPK3, MAPKBP1, MATCAP1, MCM2, MCM3, MCM4, MCM5, MCM6, MET,
MIMS2, MLPH, MMP16, MOSMO, MRPL15, MRPS6, MTMR11, MYH15, MYO5A, NAGS, NAV3, NBL1, NCALD, NCEH1, NES, NET1, NHSL2, NIBAN1, NRG2, NRIP3, NT5E, NTM, NTSR1, PAK1, PALM2AKAP2,
PAMR1, PBX3, PHC2, PHLDA1, PHLDA2, PID1, PIP4P2, PLAU, PLAUR, PLCXD1, PLCXD3, PLEKHG5, PLIN2, PLXNA2, PLXNA4, PNP, PODXL, PPFIBP1, PRDM8, PRKCD, PRKG2, PRLR, PRRX1, PSD4, RAC2,
RASA1, RASSF2, RASSF8, RBL1, RBPJ, RFX8, RGS17, RIN1, RNF152, RP11-231C18.3, RP4-569D19.5, RPS6KA3, RPSAP52, RTL5, S100A4, SCFD2, SDCCAG8, SFRP1, SFXN3, SH2B3, SH3KBP1, SH3PXD2B, SIPA1L3, SLC14A1, SLC1A2,
SLC20A1, SLC29A1, SLC35E4, SLC6A15, SLC6A6, SLC9A7, SLCO4A1, SLK, SMAGP, SMIM29, SMIM3, SMURF2, SNCB, SNCG, SPRED1, SPRED3, SPRY2, SPRY4, STC1, STRIP2, STX1A, STX1B, SYNE3, SYNM, SYT11,
TBX2, TCF19, TENM4, TFPI, THBD, TIPE3, TMEM131, TMEM158, TMEM171, TMEM200A, TMOD2, TNFRSF21, TNFRSF25, TOX2, TRMT2B, TSHZ3, UBASH3B, USP53, VEGFC, WDFY2, WDR76, WNT9A, WWTR1, ZNF385D, ZNF536

Down-regulated or lower (250):
CCN5, IFRD1, PLOD2, PAPPA, RP11-903H12.5, SPDL1, TPM1, AC234582.1, LURAP1L, HERPUD1, KDM5B, FRMD6, ALDH1L2, C6orf132, AARS1, ERBIN, ADA, MALT1, ADH1B, CREB3L1, LOXL2, ENAH, NGF, ADGRD1, SIPA1L2,
GDF5, SVEP1, ADM2, TOM1, C1orf115, ZNF469, SYNPO2, CCN2, BMP1, YARS1, NEDD9, FBN2, EIF4EBP1, NUPR1, DENND2B, AJUBA, ADARB1, HEG1, WEE1, RAB43P1, SULF1, XBP1, MFAP4, SEMA3B, GPRC5B,
MAGED2, F3, CPM, PRSS23, AMOTL2, FAT4, ARID5B, GALNT5, LUM, FAM110B, SLC3A2, SLC43A2, PALM2AKAP2, DHRS3, PXDN, MTHFD2, SHMT2, ADAMTS2, BCL3, COL12A1, DDIT4, ADM, ITGA11, SEMA3D, NID1,
SIX5, PTK7, PTX3, SLC7A11, GASK1B, PRH1-PRR4, ACKR3, ARHGEF2, COL1A1, PEAR1, CACNA1C, IDH2, ITIH5, FAM20A, GADD45B, GABRE, CEBPD, ADAM12, P3H4, RHOBTB1, NTN1, PEDS1-UBE2V1, TENT5B, ID2, AOPEP,
VDR, RUNX1, SPARC, RABGAP1, MAP3K8, ID1, PHGDH, KIF26B, SLC1A5, COL5A1, CHAC1, DSE, KLC4, GPX8, LRIG3, SLC1A7, CCN4, RNF150, AFAP1, IL15, ALPK2, TSHZ2, ITGB8, WNT2, VGLL3,
ADAMTS1, TRIB3, BMP2K, ITGB2, CHN1, SYTL2, MAGED4, ASS1, CCN1, ID4, GFRA1, SERPINH1, ADAMTS10, KAZALD1, CDRT4, SELENOM, TMEM119, IKBIP, OSTC, DLC1, ASNS, ADAMTS5, CNN1, ATP10A, ABCA5,
IRS2, CDH2, STAC, RUNX1T1, COL5A2, SESN2, PLPPR4, FSTL1, SEMA5A, THRB, CHRM2, COL1A2, GRIA1, ELN, PXDC1, TNC, DAB1, VWCE, PRKAB2, ANKRD33B, SLC1A4, DAB2, BICC1, GLIS1, MARS1,
CFD, THBS1, UBALD1, EFEMP1, ACAP1, ATOH8, STC2, SULF2, MYO1D, MASP1, KCNK15, WARS1, SERPING1, HMCN1, PSAT1, MKX, DCN, CARS1, PODN, SPCS2P4, SLC6A9, P3H1, PIM1, BGN, CYP1B1,
UNC5B, IL7R, FNDC3B, GPR37, VSIR, CXCL12, TGIF2, PCK2, S1PR3, ZRANB1, PYCR1, TRAM1, REV3L, MBNL2, PMP22, BBC3, JDP2, FBLN2, LGMN, CCNG2, PLK2, PODNL1, SDC2, DMKN, C2,
NNMT, GREM1, FGF2, ANGPT1, STK32B, COL3A1, ACVR2A, CTHRC1, ID3, TUFT1, GABARAPL1, MUC1, P4HA1, CPE, ATXN1, UGCG, PBX1, TGFBI, NUAK2, HSPG2, LRP5, KLF7, PALLD, GRIA3, ATF4
